# 7d DIL

Organism: Rattus norvegicus
Source: Enrichr library TG GATES 2020
Set type: genes differentially expressed in rat or human cells and tissues after a compound
Resource: https://toxico.nibiohn.go.jp/english/

Genes (127):
Topbp1, Gar1, Zfp367, Zdhhc23, Svil, H1f0, Slc6a6, Ugt2a1, LOC102548026, Aqp11, Mybl1, Mnd1, Acsm5, Cyp3a9, Psat1, Acyp2, Gstm4, Obp3, Abcb1a, Klf6, Slco1a4, Gsta3, Fabp7, RT1-T24-4, Ednra,
Nr1d2, Ankrd12, Cystm1, Rec114, Mtap, Ephx1, Atosa, Zfp189, Lysmd4, Aldh1a1, Cyp1a1, Cyfip2, Chd1l, Prps2, Slc22a8, Ugt2b1, Secisbp2l, MUP8, Akr7a3, Ca1, Dennd2a, Manba, Ebpl, Hsd11b2, Creg1,
App, Fabp2, Cidea, Vav2, Lcn2, Fmo1, Eppk1, Tnfsf13, Me1, Pfkfb1, Stac3, Ppp2r1b, Tnfaip8l1, Adamts9, Tm7sf2, Gnmt, Crybg2, Rtn4, AMD2, Poc1b, Prlr, Ccne2, Mgst2, Ca3, Bmp8a,
Elovl6, Ptgis, Ero1b, Map2k6, Cavin3, Cyp26a1, Msra, Cxcl9, Hao2, Apln, Abcc3, Scrn1, Scpep1, Gstm3, Cib2, Alas1, Zdhhc2, Sds, LOC100912167, Cyp3a23-3a1, Adora1, Lgsn, Slbp, Rpa2, Ptrh1,
Cenpk, Syn3, Nox4, Nqo1, Hdc, Sult2a6, Fgl2, Bdh2, Gramd2b, Prtg, Hacd1, Mcm4, Fzd4, Ca2, Tatdn3, RT1-CE1, Rwdd3, Apoa4, Cimap1b, Dimt1, Ano7, Nrg1, Ugt2b34, Dtnb, Adora2b,
Rt1-ec2, Pbsn
